Experiment: RORA KO MOUSE GSE23736 CREEDSID GENE 1155 UP
Species: Mus musculus (genes given as human orthologs)
Database: ChEA3 benchmark signatures
Content: genes that go up after a single transcription factor is knocked out, knocked down or overexpressed (GEO study)

Genes (242):
MID1IP1 DDX17 COXFA4 CSAD EIF1 GSN DBI MYL9 CYP2E1 TSPAN12 BARX1 IGFBP6 PHYH TKT HK2 MRPS16 UQCC3 MSLN ID1 C2 SQOR CHCHD6 ATF5 CAVIN2 PHYHD1
AGT NDUFV1 RPS18 SREBF1 PLEKHH3 RPL37A GPAT3 RPS12 LMTK1 KLF10 ATP5PD ACADVL EIF3G ATP5PO COX17 GSTA3 IVD RSPO1 HIBCH G0S2 CSRP2 BRD2 COX4I1 ATP5F1D MAN2A1
NDUFB8 ACO2 AACS PPA1 SLPI PARK7 PYGL NDUFB10 IL5 APMAP PNPLA3 CMBL TSPO SCP2 CHST1 GPD1 RPLP2 RSRP1 BCKDHA NDUFA5 GPX3 PLIN1 ECI2 ANAPC13 SFXN1
BNIP3 KLHL2 FASN AMY1A PMM1 ETFA SLC2A4 MKNK2 ZBTB4 NDUFA13 CIDEC MT-CO2 NDRG1 PPARG SLC25A19 FTH1 CABLES1 VPS54 ADIPOQ ASNS FCGRT DTX2 PGM2 RPS27 GPX1
APOL6 NDUFA9 SUN2 ATP5MC3 ADIPOR2 SNCG ID3 LZTS2 LTBP4 NEAT1 COX6A1 CLUH CLCA1 MIF4GD NDUFA1 DUSP4 PIGT REEP5 PCSK6 UQCRH PBXIP1 ATP5F1C AOC3 MDH2 SULT1A1
FGFRL1 RHOBTB1 ALDH1A1 RBP4 POR LDLR GSTP1 GABARAPL1 ACOT13 COX6C NDUFA7 TIMP4 DNAJC5G CHRDL1 TAGLN CFD IDH3G DCN NDUFB9 SLC27A1 NBL1 LDHB S100A1 GRHPR UQCR11
HEXIM1 GADD45A CS ECHDC2 OXLD1 GSTM3 EIF4A2 PLIN4 HSD11B1 COX8A EPHX2 GADD45G MCRIP2 ARL4A CLPP INMT CAB39 HOXA7 UQCRC2 PEX11A AGPAT3 GSTM1 ECHS1 RNPEPL1 MGST1
PINK1 DHRS7 C12orf57 ATP5F1B PCK1 TRUB2 ASPNAT PHLDA3 CHCHD10 GBE1 RABAC1 NDUFS7 ECH1 PRXL2A CENPV PNPLA2 CRAT MPC1 HTRA3 THBD RGCC PACSIN3 ART3 ALDH6A1 FABP4
ECI1 ATP5PF RDM1 MRPS34 UCK1 NDUFB11 THRSP MGST2 CPT2 LPIN1 PPM1M NDUFS5 CDKN2C PDHB PGRMC1 APOE NNAT PTPRZ1 COX5B SLC25A4 PXMP2 RPL7A SELENBP1 NENF DMRT2
GALE ACTA1 KLF2 PENK RETN MAT2A VEGFB TMEM134 MCCC1 JUND TMEM43 ATP5F1E CDO1 ACBD4 KLF4 PAOX AKAP12
